GSE80098,GSE80366_0_v_4_progesterone_human
Homo sapiens, Harmonizome dataset RummaGEO Drug Perturbation Signatures

cells t47d sicontrol 12 hours rnaseq type er+/pr+ cell models line er/pr status drug 10 nm hormone exposure time breast cancer vs cells t47d(pr deficient) 12 hours rnaseq type er+/pr deficient cell models line t47d er/pr status drug 10 nm hormone exposure time breast cancer (RummaGEO, )

Study: GSE80098, GSE80366
Link: https://rummageo.com/term-search?q=GSE80098,GSE80366
Set type: drug perturbation
Association: gene-drug perturbation associations by differential expression of gene following drug perturbation
Measurement: gene expression by RNA-seq

Increased expression (426):
WWOX, MRPS33, HS6ST2, LINGO1, PLAAT1, VGLL1, SLC6A11, KLK1, YKT6, PEG3, PRDM9, GAGE1, GOLT1B, WWC2, HMGA1, GJB2, MKRN1, PAQR7, ADCY7, ATP11A, UPK2, ADRA2C, PDPK1, NAV1, TCL1B,
DHRS11, STON1-GTF2A1L, ALOX15, TPK1, EGLN1, LIFR, PDIA4, PABIR2, NKX2-5, MAGEA11, DOK4, SYTL5, COQ10A, GOLGA6L7, CD63, ENTREP2, LAMP1, RIPOR1, RASSF8, GBGT1, KCNH8, ACTR3C, TMEM243, SMIM10L2B, MORC1,
RNASEH2C, GRAMD1B, CD36, ITGB2, CLCA2, DNM1L, SSX2B, SIX2, PSORS1C2, TTC21B, MAGEA9B, ARHGEF35, TXNIP, SCD5, GAPDH, ATP6V0A4, TMEM35B, SUSD2, UBAC2, FCRLB, HEXA, BOD1L2, PGK1, MLF2, TM4SF4,
TSPAN33, SNCG, DDO, XAGE5, SERTAD2, UBE2V1, CBY2, PLOD1, XAGE1A, ARHGEF5, REPIN1, GGACT, SLC37A3, TIMP1, ALDH2, MFAP3L, GNPDA1, PYCR2, ANKRD30A, STIM2, SH3BGRL2, TMTC4, NANOS3, TMEM38B, MROH2A,
ABCC2, ECM1, GPR137B, FKBP1A, F8A1, ODAM, PAX8, HIBADH, DPYSL4, DMD, NMNAT2, CNGB1, ZNF98, HEPHL1, ANKRD37, PPM1N, PTPRN, GLRA2, NUB1, TGDS, BCAP31, TMIE, DHRS2, RTL8B, EGFL7,
NDUFB2, ALPK3, OSTF1, RHEB, GJB3, MAGEA4, OVGP1, PEX6, SUPT4H1, NXF2B, RNF149, STON2, MOSMO, TFAP2B, IL1RN, HSD17B12, SFT2D1, GPD2, PASD1, APLP2, AK7, SIGLEC5, P2RX7, ARLN, RAP2C,
CASP14, GCNT1, VCX, CETN2, PMEL, B3GAT3, FUCA2, MAP2K3, KIF5A, SCAND3, LBHD1, MYO3A, HACL2, CIAO2B, TUBAL3, PAXIP1, NXF2, FUOM, CA9, PADI2, B3GNT3, MCTP2, CPVL, SPRY3, ADPRHL1,
MUC20, H3Y2, NDN, UQCC1, TOMM34, PLAT, MAGEA12, EVA1A, RSU1, MAGEA10, DAZAP2, RASGRF1, NSDHL, PLEKHB1, GSTK1, GPR173, CRHR1, AGK, TM4SF1, TMOD1, TM7SF3, ENPP4, CSAG2, ZNF212, SULT1E1,
SFXN1, ARHGAP10, PFKP, DIRAS1, CYB5B, SAGE1, PDE4A, UGT3A2, PPFIA4, CDH10, AGAP3, DYNLT3, EPX, C12orf56, PLA2G2F, COL11A2, OVCH2, ESPNL, DPM3, LOXL1, POMGNT1, CALY, HOOK2, LTF, TMEM178B,
TEX19, GAGE12F, CARD11, MAGEA3, P4HA1, KRT24, SAMD10, CTSV, ABCA13, SLC35H1, SURF1, STK31, ELFN1, ZNF175, MAGEA6, APOD, PIH1D1, FUT4, HEYL, KCNK1, AOC1, PDE1B, NFE2L3, SSR4, ARV1,
HLA-DQB2, DBNDD1, ZNF384, FAR2, MMRN2, PLEKHA2, SMR3A, DPM2, MCUR1, TMTC1, ALOX5, ENDOU, GPD1L, SLC28A1, EGLN3, PAGE4, ARAP3, SMR3B, TMCO1, CISD3, SPDYC, CCDC63, RIN3, SLC29A1, SLC25A4,
DMTN, ENTHD1, SNCB, ARK2C, RIMKLA, PLAG1, CA5A, SLC5A10, SMIM45, GTSF1, GABRA3, CD40, STS, ZNF282, SLC6A17, ERC2, EYA2, P2RX2, CMAS, STXBP1, PEX3, FAM25G, ETFRF1, NDST4, PSG3,
IGF2BP3, LIPT2, ZNF492, FOS, OLFM2, NCBP1, LDHA, MOCS3, TSKS, EPHA1, ARHGAP30, STK24, GNG2, INSIG1, LMBR1, NME4, GLRX5, WDR54, COL28A1, CBLN1, KRABD3, BRCC3, LTBR, WNK4, KRT40,
SRMS, OR6C70, SH3TC1, CES1, GPAT3, SMARCD3, DDTL, RAB36, TSPEAR, NLRP1, SLC52A3, ITGA7, DCAKD, PRKCA, DNASE1L1, TXNDC12, HPRT1, MGST2, PLBD1, CSAG1, SSX2, PRKAG1, DYNC2I1, PEDS1, GALM,
MAGEC2, POF1B, TPI1, SLC71A2, EIF4E1B, MAP3K20, QNG1, CERCAM, UNC13A, FBXL7, CACNB4, SHANK3, MAGEA1, MAGEB16, LAMB3, AIF1L, ALDOC, MEIOSIN, CT45A10, ZFAND5, BNIP3, DGAT2, DNAJB6, HLA-DRB1, SLC1A6,
VWF, ADCK2, ATG9B, MGST1, BHLHE41, CTSL, CACNA1B, FKBP10, GALNT11, FASTK, TMBIM6, PALM3, TMEM176B, GPN2, PM20D1, DDX53, LRRC43, SSPN, DOCK8, ITGB6, KRT222, CMTM8, SLC2A5, FAM162A, CT47A1,
SYTL2, VCX3B, ARMCX4, SFTA2, CCRL2, EIF2AK1, MAOA, BPNT1, MALL, M6PR, RGS11, HTATSF1, PGM1, VAMP7, CACNA1F, TMEM65, CCNYL1, GNG4, MOSPD1, RNASET2, ERO1A, CUL1, MAGEC1, ACP3, COPS7A,
SMUG1

Decreased expression (309):
SSU72 BEX3 PRLR MTCL2 FGD6 FGFR2 POMT2 OGA SBDS PCDHA8 COL4A6 TRIM13 EDN1 ZHX1 POLE3 PHLDA1 HS3ST3B1 C6orf141 LRIG1 TPM1 IFIT2 GABARAPL1 GSN PCDHA3 METAP2
DNALI1 ARID1A TCEA1 ANKRD11 DAD1 NRP1 TBX1 HLA-A PSME2 KIRREL1 DSTN UBXN11 AKTIP CASD1 PDLIM7 LOC102724560 CRISPLD1 COL1A1 PLK2 NPC2 DSCAML1 GRB10 SLC35E2B PCDHB13 OSGIN1
TGFB3 TTC39A PCDHGB5 NOP9 HEG1 TMEM25 DMKN PCDHA1 SLC25A16 CELF1 PRKCZ C14orf132 RNF217 ARHGAP23 RORA IFT43 STRIP2 EHD2 PTGER4 BICD2 ABCC11 CPNE8-AS1 PAMR1 TRPS1 FIGN
PABPN1 ITGB1 ZNF587 CEP97 IFT46 ANXA6 VTCN1 ASAP1 AGR2 RNF44 CEP126 SEC62 TIPARP IFNL4 SATB1 PITX1 AFF3 PTGR1 WTIP MCC USP54 PEBP1 MAGED2 SCNN1D ALDH7A1
SAMD9 PPP3CA DHX29 LMCD1 PHTF2 STXBP5L IFT25 CSTF2T FCGRT SGCE DBN1 TMCC1 HSD17B1 RRAGB NIPAL4 PATJ MAP3K1 FAM227A B2M MYO9A ACIN1 DLX1 OASL TNFRSF21 ZMAT2
PSTPIP2 CBX1 SLC44A5 PCDHB16 SH3BGRL PARK7 NELFCD PCDHA5 SNX18 SQSTM1 CYFIP2 ABCA5 EPB41L4A LIN28A FBXW11 TRIM58 SAMD4A TCEAL4 FAM107B TRPM8 SRGAP1 CTBP1 MYCBP2 PCDHGB1 LAMB1
ADHFE1 UBE2D2 TFF3 DOCK4 TSPAN13 GPX8 PFN2 LRRC49 MAP1B ITGB5 VEZT ERGIC1 GRIK3 IFIT1 TOX4 CYP1A2 GPM6A CCL5 ERAP2 B9D1 HECTD2 TP53I3 SLFN13 IFI27L2 CERS4
SNW1 MB21D2 CPE CRYM AK1 CEP104 KRT75 SLC38A1 AUTS2 ARFGAP1 RNF207 COL4A5 PGCKA1 SYT8 AHR MZT2B EXT1 TMSB4X SNRNP35 ZNF655 KCNK2 PLPP1 PCDHGA7 ADM2 ZNF552
HTRA1 LAPTM4A CXADR IFI27 GRIK4 CLDN1 CCNL2 CRISP3 APOE GAB2 NINJ1 REEP5 FRAT2 GNB1 LRRC31 CDK14 PXDN CPSF1 PNMA1 IRX2 NALF1 ZYG11A PRPS1L1 SNRPN TRIP6
TCF7L1 TRPC1 AJUBA PCDHA4 PHLDB1 CDK5RAP2 PCDHB8 ATP10B IFIT3 DHRS7 SKI CD24 PEG10 SDC2 BDH2 PDE7A ASPM ZNF250 KRT23 RASL11B GTF2E1 SLC40A1 NDUFB4 ATG3 DECR1
STAT1 RHOB CYBRD1 IRF9 SNAP29 DUSP4 ATP6V1G1 DCP2 CAMLG JPH2 UNC5B ELOVL4 CCL28 THBS1 PREX1 ADGRL3 GHR TPRG1L ZNF532 DQX1 MYL9 COL3A1 PPM1L PTGER3 ZNF844
CALR CTC1 PCDHA11 MAN1A1 PCP4 PCDHB5 SPOCD1 ADRA1B SOWAHC FAM53C TRIB1 FNDC3B CACNA2D1 MRFAP1L1 CHST3 OSGEP REV1 TBCCD1 SELENOP NADK CNN3 GPR161 PARP2 MEX3A RBMS2
RHBDD3 SMARCA1 FASN PCDHGA1 HDX RTN4 GDF15 FAM110B ELL3
